Perturbed factor: SP100 (DataSet_03_252)
Species: Homo sapiens
Database: KnockTF
Method: differential expression after knockdown or knockout of a transcription factor or cofactor; direction is not given

Most changed genes, in the source's order (500):
AGR3, CMPK2, IFI44L, MAT2A, IFI44, FGF13, UPK3A, USP18, SAMD9, SERTAD3, ENO2, IFIT3, NUPR1, TRIM16, CEACAM6, STT3A, ELOVL2, IFIT1, H3-3A, HMCN1, AGR2, VPS37D, SPATA7, PSMB8, IFI27,
ASCL1, PHYH, FOXM1, RLN2, C14orf132, LAMP3, OAS3, IFITM1, UGDH, RNF25, XAF1, PARP12, GGA3, SCUBE2, TNNT1, STRN4, CNOT3, NUDT6, CA2, TRANK1, CDC7, ASB8, GBF1, LOC200772, PROC,
NMI, PRICKLE3, TTC39B, COXFA4L3, SPAG1, PHF12, MUC16, ARRDC3, ZNF580, ZNHIT2, APOBEC1, NME3, RPN1, CBX4, MAFF, RELB, CISD1, GRINA, PNPLA4, SP100, C6orf52, HNRNPUL1, CCND1, TTC7B, EMILIN3,
PRORSD1P, UBE2L6, LOC388942, CHRAC1, PSENEN, MMP9, SYT1, STX5, BIK, KRT81, SPC25, LGALS1, GYS1, TRAPPC6A, BST2, FHL1, SYBU, CKB, GDI1, PHGDH, FRK, SNRNP40, SCT, GCHFR, PRDX5,
ARHGDIA, CRIP1, LCN2, RBM24, EID2B, CPT1C, GIMAP2, HCP5, MRPL54, S100A9, SULF1, MB, RRAS, ASF1B, BRIP1, NUDT13, ZNF782, OGDHL, ANKRD33B, RTP4, SCN1B, ORC6, EXOSC4, LGALS2, ANLN,
MICB, HEXIM2, SACK1F, NCAPH, ERO1B, KIF14, NFKBIL1, PIAS3, WBP2, SLC50A1, CRLF1, CYP11B2, BAK1, FBXL15, AQP3, C6orf136, TFAP2A, A1BG, PPP1R13L, DFFB, F2RL1, GUF1, H2AC8, RBM12B, OTC,
HECTD3, MCM2, RBM14, TSHZ1, SPAST, CENPE, MUC1, INTS1, GJA1, SP110, PGBDF, LNPK, RHOBTB3, PARP9, BEX4, NDC80, FANCL, ZNF669, ZWILCH, CHST8, BCDIN3D, STAT4, EGR3, DUSP10, TRAPPC6B,
EGR2, SELENOM, SPIN4, VEGFC, ICAM3, ZNF25, RAB31, CAPG, MKI67, DORIP1, RAVER1, C12orf57, OAS2, SIDT1, FTO, POLE, RASL12, LYPD6, TMCO1, ZFP37, ANKHD1, DDX6, CTF1, APPL2, RAMP3,
PDIK1L, MED15, GDF2, CHTF18, KRT6A, NUF2, CERK, RPS6KL1, BEX2, TRAPPC5, MAZ, STRADB, RAB5C, NEK2, TSPAN1, PLXNA3, KBTBD3, SLC37A3, HERC6, CALM1, CDCA2, IL17D, TMEM102, NKAP, SLC6A8,
KCTD11, SUPT5H, MACC1, FBLN2, CTSH, ZNF526, MAD2L1BP, LSM2, SHFL, RIGI, APOE, DNM1, SMYD5, SERTAD1, DDX60, DHRS11, MCM10, SNX27, NME7, PLIN2, BOLA1, KRTAP4-9, CDC45, FZD2, MYO1A,
WIPI1, COBL, MME, GBP3, SSBP3, SYT17, LONRF2, EFNA1, TRIP13, UCA1, STARD4, CALR, AKT1S1, MYO1F, NR2F2, GEM, CCNE2, FLNA, GLYR1, ATP1B1, ZXDA, SASH1, BARD1, SHC1, PLK1,
NUAK1, SEPTIN3, MALAT1, GOLT1A, HERC5, NR5A1, ANP32E, ARHGDIG, EFCAB7, TRIM17, WFDC10A, HEPACAM2, KRT10-AS1, CBLN3, RASSF3, ARHGEF6, STAT1, FIBCD1, HDDC3, GOLGA5, FA2H, CRB3, TSPAN31, RRAGD, NXT1,
ADGRD2, ALG10, AGBL2, KCTD13, IGSF9, SLITRK6, ERGIC1, UMODL1-AS1, SLC12A2, TMEM160, ADAM9, TCAP, CDCA7L, CDC42, PCBP4, CHID1, P3H4, TMEM200B, C1orf226, BCAS1, RHOBTB1, RAD18, MORN2, DEPDC1B, LRP2BP,
KDM1B, GPANK1, RNF144A, CAV1, OAS1, PDZK1, HSD17B14, PTTG3P, TPX2, RGS9, LILRB5, GORAB, SPEN, ELAPOR1, H1-9P, MAP3K12, THG1L, PCTP, FOXA3, RRM2, ADORA2B, PANX1, UFSP1, ZNF32, ZNFX1,
GHDC, SELL, CSTA, POMC, SERPINB12, SLC27A5, ERCC6L, GPAT2, ARFRP1, EOMES, ZNF556, MDK, GLUD1, SLC22A1, MOGS, DPYS, APLN, NUP43, ZNF600, LCOR, ZNF142, INPP1, SF3A1, ZNF35, ZCCHC2,
SCARNA15, NFKBIZ, FBXW9, AVP, NOXO1, KCNH8, HOMER1, PRIMA1, MEF2D, KIF23, CCNI, ADCY8, KRTAP8-1, ASS1, ERP27, ARHGAP11A, MRPL11, ASB12, PIAS4, CDC6, CILP, PDPR, PRC1, KIF18A, WASHC3,
H4C11, OR52D1, COL9A3, SOX9, IGBP1, SDR16C5, SEC22B, NOTCH3, LOC100272217, VTCN1, OR1A1, MAP3K14, LDOC1, ZNF689, ZNHIT1, HTT, PLCXD3, NEMP1, FPGT, SUPV3L1, TSPO, NKAIN1, TPST2, C1orf210, COMTD1,
CDC25B, ZNF778, EDN1, NT5C, ADORA1, LOC644656, HOXB2, ENTPD3, LARP6, POLE2, SPEF1, CCNYL1, STEEP1, FIS1, EVL, SAC3D1, OSTF1, PAOX, REPIN1, ECSIT, SCYL3, FBXO16, AHCY, N4BP3, CALCR,
SPRY2, BBOX1, BTG2, UGT2B15, RHCG, KRT82, AHR, RAP1GAP2, PLLP, OSCP1, PRDM7, FAT1, PDE1A, CD8A, ANP32A, ACAT2, HINT3, RBM4B, RIPK4, YJU2B, IL17RB, SLITRK4, ISL1, ADD3, SYNPO2,
SMARCD3, MYBL2, CHUK, PHLDA1, PSD, ZWINT, PRRT3, SRSF6, SCAND1, PSMC3IP, DHRS3, ZSCAN12P1, CXCL16, APP, BARX1, FOXRED2, LMNB1, TULP1, SOX2, NACC2, PRAM1, STK32C, MZT2B, PCLAF, RFWD3
